Gene list: Amoxicillin-1100 mg/kg in Water-Rat-Liver-5d
Species: Rattus norvegicus
Database: Enrichr library DrugMatrix
Set type: genes differentially expressed in rat or human cells and tissues after a compound
Resource: https://ntp.niehs.nih.gov/drugmatrix/

Up-regulated or higher (292):
Havcr1, Gucy1b2, Comt, Vdac2, Btg2, Uqcrc2, Ece1, Lamtor2, Cyp1a2, Hibadh, Kmo, Fbp1, Ctsc, Maob, Gpbp1, Furin, Ces1e, Rps5, Aadat, Cdo1, Cmtr1, Nop53, Abcc2, Slc19a2, Os9,
Fth1, Wbp1l, Selenof, C3, Cp, Tmem183a, Ppm1b, Atg4b, Dpyd, Scd2, Fabp7, Osbpl9, Chmp5, Sdcbp, Fetub, Papss2, Cxxc5, Ugt2b15, Plg, Lypla2, Nit2, Pten, Dars1, Pon1, Wdr13,
Hao2, Plpp3, Psmd2, Gstm1, Insig2, Ethe1, Slc6a18, Magt1, Atp6ap2, Ceacam1, Coq9, Nme1, Pnp, Ibsp, Cyp2e1, Nedd4l, Pnrc1, Cdc42, Slco2b1, Rnls, Kynu, Pacc1, Secisbp2l, P2ry2, Enpp1,
Ndfip1, Timm8a1, Ttn, Tm9sf2, Akr1c14, Acly, Rps8, Atp5mc3, Lamp2, Tram1, Rpl10, Npm1, Apoa2, Hhex, Pcyt2, Gtf2h3, Serpina3n, Suclg1, Hmgcs1, Dcxr, Cops2, Echs1, Napa, Actr10, Pdk2,
Fgb, Ndufb5, Arl2bp, C5l1, Hspe1, Slc46a1, Akap17a, Dpys, Avpr1a, RGD1309362, Dgat2, Eif5b-ps1, Abcc6, Sigmar1, Pklr, Psma6, Ifrd1, Atp5mc2, Atp5f1a, Abat, Slc16a1, Sub1, RGD1565889, Septin9, Rps6,
Srd5a1, Ube2b, Otc, Ugp2, Cth, Selenbp1, Rack1, Ebp, Zc3h15-ps3, Rad23b, Fzd5, Apoe, Fmo3, Lcat, C10h5orf15, SULT1C1, Fah, Slc25a10, RGD1565157, Zfp36l1, Bmp1, RGD1561181, Slc38a3, Slc25a30, Arap1,
Acaa1b, Gbe1, Dstn, Rpl10a, Glul, Upb1, Dynll2, Slc38a2, Aldh3a2, Peli1, Rps19, Itih3, Pdia5, LOC120101643, Apoa5, Nudt4, Plpbp, Smpd1, Slc22a18, Nfe2l2, Mst1, Cpd, Hsd17b6, Mgst1, Fasn,
Hsd17b12, Irf2bpl, Sypl1, Xpc, Pah, Nt5e, Myo1b, Pgrmc1, Helz2, Chka, Ppp2r1b, Vrk3, Ppif, Cd1d1, Gckr, Rfk, Acox1, Hsbp1, Mfn2, Chpt1, Aasdhppt, Egfr, Canx, Pgk1, Icam1,
Slc38a4, Stradb, Acsl1, Gck, Fyttd1, Perp, Sert1, Rnase4, Rcbtb2, Hacd2, Nsdhl, Tmbim6, Srrm2, Pdia3, Acads, Cebpa, Cyp2c11, Trim5, Hsd17b10, Tbce, Psma5, Ankrd13c, Id2, Mtarc2, Gamt,
Xpo7, Litaf, Swi5, Hp, C4bpb, Hnrnpa1, C17h6orf62-ps1, Btbd1, Acox2, Gls2, Lmbrd1, Acadm, Zfp638, Slc27a2, Slc39a8, Phb2, Tmem176a, Mocs1, Akr1d1, Cyp51, Dhtkd1, Ndufa3, Onecut1, Rida, Atp5pb,
Clpx, Hif1a, Sik1, Gjb1, Serpina11, Vtn, Pkdcc, Ybx3, Ppp1r3c, Krcc1, Cpb2, Emc10, Prkab1, Fahd2a, Fn1, Adipor2, Depp1, Cfi, Cox5a, P4hb, Bckdhb, Cyp2a2, Ftcd, Gusb, Fabp1,
Tmed9, Gk, Rnf103, Sf3b3, G6pc1, Sult1a1, Aldh6a1, Serpina3c, Ivd, Rpl23, Fads1, Itih4, Slc37a4, Fam120a, Pgrmc2, Adtrp, Scarb1

Down-regulated or lower (308):
Eif2s2 Prph Gc Sdhb Ndufv2 Grpel1 Naxe Apoc1 Fkbp11 Btf3 Hadhb Macrod1 Polr2i Kcna2 Ddc Pigr Akr1a1 Scp2 Cisd1 UGT1A6 Vps29 Fos Acsl4 Rps15 Pfkfb1
Trap1 Psmb7 Hrg Rbp1 Abcb11 Mpst Cd63 G0s2 Tsku Ndufb10 Pxmp4 Masp2 Cd302 Ndufb11 Rps17 Stat2 Ldhal1 Gchfr Mrps28 Asgr2 Prkd3 Tmem50a Park7 Rfc1 Ddx1
Rps20 Bri3 Mrps9 Alb Stmn1 Crym Mrps12 Vkorc1 Rpl32 Serpina10 Eef1b2 Copb2 Cib1 Esd Ppp1ca Tyrobp Psma4 Tagln2 Tnfsf12 Tmem97 Rps11 Tmem14c Serpind1 Gspt1 Luc7l2
Scoc Gsta2 Prxl2b Khk Slpi Psmc4 Alad Atp5f1d Stmp1 Sc5d Sult1e1 Rdh5 Anapc11 Nit1 Gclm Cyb5a C9 Pdlim1 Ubl4a Gnb1 Grhpr Fbxo9 Npc2 Mrps5 Nipsnap1
Herpud1 Etf1 Rexo2 Sars1 Gemin6 Dram2 Mat1a Guk1 Pgap6 Psmb3 Tcp1 Hacl1 Asic3 Mrps31 Retsat Ssr2 Pemt Lamp1 Spcs3 Tmem256 Cpn1 Ubqln1 Ppa1 Polg2 Adi1
Pmvk Erlin1 Mrps14 Mrpl42 Plk2 Selenop Hprt1 Pbld1 Dusp2 Psmc2 Cyp2c6 Cyp7a1 Tubb4b Rps10 Rpl35a Acadl Txn1 Yipf5 C1qb Decr1 Gnmt Mrps11 Mrps35 Psmd13 Cela1
Mgat4b Ldha Sdf2l1 Ttc13 Inmt Mif Mcee Hikeshi Apoa1 Psmb10 Ttc1 Lrp1 Timm13 Fam111a Slc66a2 Ssr3 Atp5mf Mrpl16 Psme1 Dhrs1 Cox19 Mrps25 Sec23b C18h18orf32 Usp7
Plbd2 Gdi2 Acaa2 Yipf1 Mdh2 Ppp4r3a Mrps23 Nptxr Msrb1 Cxcl1 Dus1l Atp5f1c Cyp3a18 Glod5 Itpa Mrpl9 Csad Fmo1 Mbl1 Cdc50a Jade1 Rpsa Dohh Sar1b Pecr
Mrpl18 Gadd45gip1 Ei24 Nrep HSD3B Gadd45a Haao Rpl18 Cavin3 Hspa8 Apcs Tardbp Bsg Sec11a Prodh2 Ccl6 Pabir1 Snw1 Tmem205 Zeb1 Tst Stbd1 Ndufa5 Sephs2 Mtch2
Rarres2 Mrps7 Rai14 Psma1 Taldo1 Ndufb8 Ephx1 Hsd17b2 Vps51 Rnd2 Lage3 Baz1b Fads2 Immt Shmt2 Ccs Ran Rmdn3 Psmd4 Creg1 Nr1h3 Pxmp2 Vegfa Atp5mc1 S100b
Myadm Gsta3 Ca3 Sparc Hspa5 Fbxw11 Hadh Acadvl Ndufs7 Prdx1 Nap1l4 Anapc2 Orm1 Mrpl32 Baat Nme2 Cideb Slc6a13 Uqcc2 Cyp2c22 Tbca Tmem126a Adh1c Sult2a1 Pfdn5
Selenow Pttg1ip Hsd3b7 Adhfe1 Trir Nsun2 Bkgd Rps3a Popdc2 Prpsap2 Rrp7a Map2k5 Pck1 Cmpk1 Isca2 Rpl39 Mrps33 Creld2 Manf Uqcrh Slc40a1 Prelid1 Eif2s1 Gstt3 Adora3
Wfdc2 Osgin1 Fcna Atp6v0b Spp2 Tmem147 Psmd3 Proc
